IP6K2
Homo sapiens, Harmonizome dataset LINCS L1000 CMAP CRISPR Knockout Consensus Signatures

inositol hexakisphosphate kinase 2. This gene encodes a protein that belongs to the inositol phosphokinase (IPK) family. This protein is likely responsible for the conversion of inositol hexakisphosphate (InsP6) to diphosphoinositol pentakisphosphate (InsP7/PP-InsP5). It may also convert 1,3,4,5,6-pentakisphosphate (InsP5) to PP-InsP4 and affect the growth suppressive and apoptotic activities of interferon-beta in some ovarian cancers. Alternative splicing results in multiple transcript variants encoding different isoforms. [provided by RefSeq, Jul 2008] (NCBI Entrez Gene Database, 51447)

Link: https://ncbi.nlm.nih.gov/gene/51447
Set type: gene perturbation
Association: gene-gene associations by differential expression of gene A following perturbation of gene B
Measurement: gene expression by L1000 assay

Increased expression (250):
MAP7 GNAS DNAJA3 ASCL1 L1CAM PCSK1 DCLK1 MSX1 SCGB2A1 TSPYL5 NVL PKD1P1 RET CADM1 NCOA3 FBXO11 MPO CACNA1A MTCL1 RETREG1 ATP2B4 APOD LRRFIP1 MBOAT7 PNN
HOXC10 NIBAN1 MGRN1 APLP2 SLC5A6 PAX5 FNBP1 SCGB1D2 CBFA2T3 NKX2-2 IGF2BP3 HPD RAD23B NFATC3 ESR1 PPM1H RBM38 ABCA3 VLDLR BRD4 TBL1X CDV3 REEP1 PPP1R1A ZMYND8
AKAP8 ABAT SCGB2A2 HSPB8 CNR1 HNRNPA3 TGFBR3 INSM1 PHIP SORL1 OLFM1 THOC2 ARNT2 STK10 ZDHHC11 EIF5B IRX5 FAM120A RRS1 ZHX2 VGF MKNK2 NPIPA1 HOXC6 TRIM9
CGA SLC38A2 EEF1A2 TARP SPRED2 FUS SMARCC2 TMBIM6 SLC26A2 NKX2-1 AMDHD2 CAMK2B COL4A5 MLXIP TSPAN13 SFTPA2 ARID1A OXTR TAOK3 P4HB FABP7 KANK1 VTCN1 CLDN3 FGFR1
CHD7 TMEM131 CELF1 ADCY1 HSPA5 HNRNPH3 USP11 LRIG1 EPCAM PTCH1 PDXDC1 SEC14L1 PDPK1 PRUNE2 NFASC ERGIC2 ATP2A2 DNMT1 CALML5 HYOU1 TOP1 SCGB1A1 GANAB TRIM44 PCSK1N
OBSL1 PPFIA4 LMO3 EMX2 ESF1 RBM34 CASP7 SLTM NFIC TENT5A USP47 ANKRD11 RXYLT1 RAD23A SYT17 RRM2 SHMT1 TUBB2B PXDN COL9A2 GRIA2 DHFR HTATSF1 CYP2E1 CCN3
HUWE1 ESYT1 BCLAF1 HOMER3 MS4A3 SLC24A3 PILRB DDX23 ELAC2 SMARCA4 NUDT9 MARF1 GPM6A LPCAT1 MGLL NAV2 FASN CACNA2D2 BEX3 PAM ESRP1 RAP1GAP2 HMGN5 CD40 BTBD3
ZC3H11A REV3L MLEC SSX2IP CBX5 TRIO SLCO3A1 TXNIP CHD8 SCRIB MAN1A2 PLIN2 CYB5R2 ST3GAL1 SLC7A5 CAMTA1 VANGL1 MT1M THBS4 IARS1 ISOC1 INPP5A RNF167 SCN3A ILF3
RMND5A ZIC1 ACP2 TESC TFAP2C RREB1 TARDBP SRPRA FARP1 SH3GL2 CTNND2 ICMT STIP1 FBXL14 PCBP2 CSPG4 RALGDS EPB41L2 ENPP1 SRSF4 SYT1 DLX5 OGDH MYO6 SYCP2
ZNF638 CELSR1 MAVS SERPING1 NLGN1 FOXC1 CCKBR DNAJA1 KBTBD11 E2F8 SYNE2 BPHL MAP9 U2AF1 SV2A SETD5 HNRNPA2B1 HSP90B1 DKFZP586I1420 NAA15 MYL1 TSPYL2 EFR3A HAL DUS1L

Decreased expression (249):
TM4SF1, GJA1, LCN2, S100A9, GPX2, LGALS4, S100A8, SRGN, AKR1C3, PI3, EVI2A, CXCL8, FCGBP, AKR1B10, CD69, H2AC6, KLK10, TSPAN8, MS4A4A, CCL20, CD52, SAMSN1, RARRES1, CXCL2, PLAT,
TSPO, H1-2, SFN, FABP5, F2RL1, HEPH, H2BC12, SPINK1, ANXA1, OLFM4, LY96, IL1RN, ADIRF, SULT1C2, CSTA, LYZ, CYTIP, PRDX4, MAGEA3, REG1A, MRPS16, CXCL3, LGALS13, NCF2, ACTA2,
KRT14, AKR7A2, ALDH1A1, COL5A2, VCAM1, RGS4, SERPINB9, SERPINB6, HOPX, PLAU, TM4SF4, RNASE1, BMP4, CCN2, RGCC, HK1, ADO, UPP1, MDFIC, AREG, C1QB, MDK, SESN1, ANPEP, DACT1,
THBS1, GCNT3, ID3, VSNL1, DIPK1A, GIMAP4, ANXA4, EGR2, SOX9, GSTP1, AHR, GIMAP6, CD14, RNASE6, DHRS9, CIAO2B, EFNA1, ACSL4, CYBRD1, H2BC5, JCHAIN, VNN1, VSIG4, KRT17, RGS1,
CXCL1, RPA3, NID2, LPAR6, CLEC4A, TPST2, CASP1, NMU, AGR2, SAR1B, COX7A1, TCN1, GPR183, TST, STEAP1, ANXA2P2, ALOX5AP, PPIC, ALOX5, CYP3A5, FPR1, EPS8L3, JPT1, PCOLCE, BIRC3,
CD53, SERPINB5, ETFB, ETHE1, MUC5B, IER5, LXN, MME, CLEC7A, PLBD1, CD93, PDLIM4, SKP1, CIB1, ICAM2, BCL2A1, INHBB, KLK11, HPGDS, TRIM29, RTP4, MS4A6A, BTK, SLA, SMCO4,
PIR, SLC7A11, BAMBI, TMEM14A, IFT20, NQO1, CLIC5, KYNU, ABCC3, LACTB2, COX5B, DCXR, CXCL5, HNMT, EFEMP1, GSTO1, REG1B, KLF10, PLK2, IGFBP4, ITGAM, RGS10, CLDN10, GLIPR1, MAF,
APOLD1, S100P, S100A2, CCL4, C1QA, DEFB1, CD200, SLC4A4, PRSS3, TP53I3, ASPH, EFNB2, PSMB3, LY86, GPR65, GNAI1, SELE, EDN1, MSR1, FCGR2B, IFI27, FXYD3, COX7B, GCA, CD86,
UCHL1, C5AR1, GAS6, PITX3, BBLN, LST1, DCTN3, FCER1G, ACAA2, COL5A1, SERPINA1, TWIST1, APOBEC3G, PDCD10, IFITM2, IL7R, IQGAP2, SLC46A3, UBE2D1, CCNA2, KLRB1, CEACAM6, ADH5, AKR1B1, PHLDA2,
RCAN1, CHI3L1, ADD3, GNG10, NHS, ACP5, SPRR1A, PDZK1IP1, ARL4A, HMGCS1, KLK6, FCGR2A, AKR1C1, PIK3IP1, BLVRB, CX3CR1, SGCE, CD209, WASHC3, SKIC8, NUPR1, NAV3, TFF1, CDH17
